Microglia (Type 1) Gene Module From Human Brain PMID20616000
Homo sapiens, Enrichr library HDSigDB Human 2021

Study: PMID:20616000
Set type: gene signatures collected for Huntington's disease research
Resource: https://www.hdinhd.org/

Genes (130):
- A2M (alpha-2-macroglobulin)
- ABCC4 (ATP binding cassette subfamily C member 4 (PEL blood group))
- ADORA3 (adenosine A3 receptor)
- AIF1 (allograft inflammatory factor 1)
- ALOX5AP (arachidonate 5-lipoxygenase activating protein)
- APOC1 (apolipoprotein C1)
- APOC2 (apolipoprotein C2)
- ARHGDIB (Rho GDP dissociation inhibitor beta)
- ATRAID (all-trans retinoic acid induced differentiation factor)
- B2M (beta-2-microglobulin)
- BCL2A1 (BCL2 related protein A1)
- BLNK (B cell linker)
- BNIP2 (BCL2 interacting protein 2)
- C1QA (complement C1q A chain)
- C1QB (complement C1q B chain)
- C3AR1 (complement C3a receptor 1)
- CAPG (capping actin protein, gelsolin like)
- CASP1 (caspase 1)
- CCR1 (C-C motif chemokine receptor 1)
- CD14 (CD14 molecule)
- CD163 (CD163 molecule)
- CD300A (CD300a molecule)
- CD53 (CD53 molecule)
- CD74 (CD74 molecule)
- CPVL (carboxypeptidase vitellogenic like)
- CREG1 (cellular repressor of E1A stimulated genes 1)
- CSF1R (colony stimulating factor 1 receptor)
- CTSS (cathepsin S)
- CX3CR1 (C-X3-C motif chemokine receptor 1)
- CYBA (cytochrome b-245 alpha chain)
- CYFIP1 (cytoplasmic FMR1 interacting protein 1)
- DCXR (dicarbonyl and L-xylulose reductase)
- DSE (dermatan sulfate epimerase)
- ELF4 (E74 like ETS transcription factor 4)
- EMP3 (epithelial membrane protein 3 (MAM blood group))
- EVI2B (ecotropic viral integration site 2B)
- FCER1G (Fc epsilon receptor Ig)
- FCGBP (Fc gamma binding protein)
- FCGR1A (Fc gamma receptor Ia)
- FCGR1BP (Fc gamma receptor Ib, pseudogene)
- FCGR2A (Fc gamma receptor IIa)
- FCGR3A (Fc gamma receptor IIIa)
- FCGR3B (Fc gamma receptor IIIb)
- FPR1 (formyl peptide receptor 1)
- FYB1 (FYN binding protein 1)
- GPX1 (glutathione peroxidase 1)
- GRN (granulin precursor)
- GYPC (glycophorin C (Gerbich blood group))
- HCK (HCK proto-oncogene, Src family tyrosine kinase)
- HCLS1 (hematopoietic cell-specific Lyn substrate 1)
- HK2 (hexokinase 2)
- HLA-DMA (major histocompatibility complex, class II, DM alpha)
- HLA-DMB (major histocompatibility complex, class II, DM beta)
- HLA-DRA (major histocompatibility complex, class II, DR alpha)
- HLA-DRB1 (major histocompatibility complex, class II, DR beta 1)
- HLA-DRB3 (major histocompatibility complex, class II, DR beta 3)
- HLA-DRB4 (major histocompatibility complex, class II, DR beta 4)
- HLA-DRB5 (major histocompatibility complex, class II, DR beta 5)
- HMOX1 (heme oxygenase 1)
- IFI30 (IFI30 lysosomal thiol reductase)
- INPP5D (inositol polyphosphate-5-phosphatase D)
- IRF8 (interferon regulatory factor 8)
- ITGB2 (integrin subunit beta 2)
- LAIR1 (leukocyte associated immunoglobulin like receptor 1)
- LAIR2 (leukocyte associated immunoglobulin like receptor 2)
- LAP3 (leucine aminopeptidase 3)
- LAPTM5 (lysosomal protein transmembrane 5)
- LCP1 (lymphocyte cytosolic protein 1)
- LHFPL2 (LHFPL tetraspan subfamily member 2)
- LPAR6 (lysophosphatidic acid receptor 6)
- LST1 (leukocyte specific transcript 1)
- LY86 (lymphocyte antigen 86)
- LY96 (lymphocyte antigen 96)
- LYN (LYN proto-oncogene, Src family tyrosine kinase)
- LYVE1 (lymphatic vessel endothelial hyaluronan receptor 1)
- MAN2B1 (mannosidase alpha class 2B member 1)
- MFSD1 (major facilitator superfamily domain containing 1)
- MNDA (myeloid cell nuclear differentiation antigen)
- MS4A4A (membrane spanning 4-domains A4A)
- MS4A4E (membrane spanning 4-domains A4E)
- MS4A6A (membrane spanning 4-domains A6A)
- MS4A6E (membrane spanning 4-domains A6E)
- MYO1F (myosin IF)
- NMI (N-myc and STAT interactor)
- OLFML3 (olfactomedin like 3)
- OLR1 (oxidized low density lipoprotein receptor 1)
- PFN1 (profilin 1)
- PLAC8 (placenta associated 8)
- PLBD1 (phospholipase B domain containing 1)
- PRDX4 (peroxiredoxin 4)
- PTGS1 (prostaglandin-endoperoxide synthase 1)
- PTPRC (protein tyrosine phosphatase receptor type C)
- PYHIN1 (pyrin and HIN domain family member 1)
- RAC2 (Rac family small GTPase 2)
- RGS10 (regulator of G protein signaling 10)
- RHBDF2 (rhomboid 5 homolog 2)
- RNASE2 (ribonuclease A family member 2)
- RNASE3 (ribonuclease A family member 3)
- RNASET2 (ribonuclease T2)
- RTRAF (RNA transcription, translation and transport factor)
- S100A11 (S100 calcium binding protein A11)
- S100A6 (S100 calcium binding protein A6)
- S100A8 (S100 calcium binding protein A8)
- S100A9 (S100 calcium binding protein A9)
- SAMSN1 (SAM domain, SH3 domain and nuclear localization signals 1)
- SCIN (scinderin)
- SELPLG (selectin P ligand)
- SERPINA1 (serpin family A member 1)
- SERPINB1 (serpin family B member 1)
- SLA (Src like adaptor)
- SLC2A5 (solute carrier family 2 member 5)
- SLC7A7 (solute carrier family 7 member 7)
- SLCO2B1 (solute carrier organic anion transporter family member 2B1)
- SQOR (sulfide quinone oxidoreductase)
- ST6GAL1 (ST6 beta-galactoside alpha-2,6-sialyltransferase 1)
- STAB1 (stabilin 1)
- TGFB1 (transforming growth factor beta 1)
- TGFBI (transforming growth factor beta induced)
- TGFBR2 (transforming growth factor beta receptor 2)
- TLR7 (toll like receptor 7)
- TPT1 (tumor protein, translationally-controlled 1)
- TPT1P8 (TPT1 pseudogene 8)
- TSPO (translocator protein)
- TYROBP (transmembrane immune signaling adaptor TYROBP)
- UCP2 (uncoupling protein 2)
- VAMP8 (vesicle associated membrane protein 8)
- VSIG4 (V-set and immunoglobulin domain containing 4)
- WAS (WASP actin nucleation promoting factor)
- YBX1 (Y-box binding protein 1)
- ZMYND10 (zinc finger MYND-type containing 10)
